Organism: Homo sapiens
Source: Harmonizome dataset LINCS L1000 CMAP Signatures of Differentially Expressed Genes for Small Molecules
Set type: small molecule perturbation
Association: gene-small molecule associations by differential expression of gene following small molecule perturbation
Measurement: gene expression by L1000 assay

Increased expression (75):
1060P11.3, ACOT13, ADIRF, AGAP1, AQP1, ASNS, ASPN, ASS1, ATP9A, BEX3, C1orf54, CD24, CD59, CERS6, CHAC1, CKAP4, CLIC4, CLIC5, COG5, COL3A1, COL6A2, COLEC12, COXFA4L2, CPE, CRABP2,
CTNND1, DCN, DDIT3, DDIT4, DIPK1A, DST, ENPP1, FOLR1, GARS1, GNAS, HERPUD1, HK2, HMOX1, HSPA2, IFI27, IGF2BP3, KLHDC2, LAPTM4A, LIMA1, MAN1A1, MAP2K5, MAP7, MFAP5, MORC4, NNMT,
NUPR1, PAPSS2, PCK2, PCSK6, PDGFRL, PERP, PLS3, PRUNE2, PTK2, REEP1, RFTN1, RGCC, RGS1, S100A14, SCGB1D2, SHMT2, SLC6A8, SNX7, STC2, TES, TPM2, TRIB3, XYLT1, ZDHHC11, ZEB1

Decreased expression (49):
AKR1B1, AZU1, BBLN, BIK, BUB1, C7, CCDC86, CCNF, CTSH, CX3CR1, CYBA, ENC1, FCGR1BP, FLRT2, G3BP1, GPI, GRB14, HSD11B1, KHDC4, KLK2, LGALS1, LPL, LYN, MAFB, MRPS2,
MSMB, NKG7, NKX3-1, NR4A2, PCDH9, PLEK, PLK1, PUF60, RNASE2, RRS1, S100A12, SCAND1, SLC26A2, SLC35F2, SORD, SRC, SRSF1, TACSTD2, TMEM164, TNS3, TRIB2, TSPAN8, UPK1B, YWHAE

Gene list: BRD-K20755323_-666_THP1_6.0_h_40.0_um
